Organism: Homo sapiens
Source: Enrichr library LINCS L1000 Chem Pert
Set type: genes differentially expressed after treatment with a drug or compound
Resource: https://clue.io/

Up-regulated or higher (66):
- LEFTY1 (left-right determination factor 1)
- NAMPT (nicotinamide phosphoribosyltransferase)
- G0S2 (G0/G1 switch 2)
- KLF2 (KLF transcription factor 2)
- TSC22D3 (TSC22 domain family member 3)
- SCNN1A (sodium channel epithelial 1 subunit alpha)
- GADD45A (growth arrest and DNA damage inducible alpha)
- DCN (decorin)
- SET (SET nuclear proto-oncogene)
- CDH11 (cadherin 11)
- CXCL8 (C-X-C motif chemokine ligand 8)
- LGR5 (leucine rich repeat containing G protein-coupled receptor 5)
- HCAR3 (hydroxycarboxylic acid receptor 3)
- NR4A2 (nuclear receptor subfamily 4 group A member 2)
- NPIPA1 (nuclear pore complex interacting protein family member A1)
- CCL4 (C-C motif chemokine ligand 4)
- EMP1 (epithelial membrane protein 1)
- CHI3L1 (chitinase 3 like 1)
- ANXA3 (annexin A3)
- TSPAN8 (tetraspanin 8)
- CDH1 (cadherin 1)
- EFNB2 (ephrin B2)
- EGFR (epidermal growth factor receptor)
- NRIP1 (nuclear receptor interacting protein 1)
- DNAJB2 (DnaJ heat shock protein family (Hsp40) member B2)
- CD44 (CD44 molecule (IN blood group))
- AKR1B1 (aldo-keto reductase family 1 member B)
- ATF3 (activating transcription factor 3)
- COLEC12 (collectin subfamily member 12)
- EPHA4 (EPH receptor A4)
- BCL2A1 (BCL2 related protein A1)
- IGFBP5 (insulin like growth factor binding protein 5)
- PLS1 (plastin 1)
- SAT1 (spermidine/spermine N1-acetyltransferase 1)
- CXCL3 (C-X-C motif chemokine ligand 3)
- CD9 (CD9 molecule)
- STX1A (syntaxin 1A)
- CCK (cholecystokinin)
- CDKN1A (cyclin dependent kinase inhibitor 1A)
- IGF1R (insulin like growth factor 1 receptor)
- ANXA1 (annexin A1)
- PTGS2 (prostaglandin-endoperoxide synthase 2)
- MSRA (methionine sulfoxide reductase A)
- FMOD (fibromodulin)
- LRBA (LPS responsive beige-like anchor protein)
- GDF15 (growth differentiation factor 15)
- ICAM1 (intercellular adhesion molecule 1)
- SNHG32 (small nucleolar RNA host gene 32)
- ADIRF (adipogenesis regulatory factor)
- CD24 (CD24 molecule)
- SELENOP (selenoprotein P)
- BTG2 (BTG anti-proliferation factor 2)
- MAFF (MAF bZIP transcription factor F)
- SOD2 (superoxide dismutase 2)
- IL1B (interleukin 1 beta)
- GSAP (gamma-secretase activating protein)
- NEDD4L (NEDD4 like E3 ubiquitin protein ligase)
- PMAIP1 (phorbol-12-myristate-13-acetate-induced protein 1)
- LOC399491
- F3 (coagulation factor III, tissue factor)
- IGFBP2 (insulin like growth factor binding protein 2)
- PTN (pleiotrophin)
- FBLN1 (fibulin 1)
- TXNIP (thioredoxin interacting protein)
- SATB2 (SATB homeobox 2)
- MME (membrane metalloendopeptidase)

Down-regulated or lower (29):
CCR2, PROM1, COL4A6, VAMP8, DNAJC12, NID1, MAP7, CXCL9, IGHM, IGLV3-19, EPHA3, COL4A5, SNAP25, RRS1, CDC25A, BAG3, GNAL, KIF20A, LMO2, QPCT, HHEX, ADAMTS1, DDIT4, ELF5, TBC1D9,
GSTM3, CXCL13, LAPTM4B, NR2F6

Gene list: LJP006 HME1 3H-JW-7-24-1-1.11
